Organism: Homo sapiens
Source: Enrichr library RNAseq Automatic GEO Signatures Human
Set type: genes differentially expressed between conditions of a GEO RNA-seq study

Up-regulated or higher (250):
ABHD17A, ACIN1, ADGRE2, ADI1, AKR1A1, ANKRD9, APEX2, ARHGEF19, ASPNAT, ATAD2, ATG9A, ATRIP, AUNIP, BARD1, BLM, BRCA1, BRD2, BRD3, BRI3BP, C19orf25, C19orf47, C1orf35, C2CD2L, CACYBP, CAMLG,
CASP2, CASP8AP2, CBX2, CCDC137, CCDC142, CCNA2, CCNE2, CCP110, CDC25A, CDC6, CDCA4, CDCA7, CDK1, CDT1, CEBPZ, CENPQ, CENPU, CEP250, CHAF1A, CHAF1B, CHEK1, CHMP1B, CLSPN, CREM, CSNK1E,
CTRC, DALRD3, DAXX, DDX11, DEK, DHFR, DNAJC17, DNAJC9, DONSON, DSN1, DTL, DUS1L, DUSP3, DYNLL2, E2F1, EEF1D, EI24, EIF2B1, EMP2, ESCO2, EXO1, EXOSC2, EXOSC6, EXOSC9, FAM149B1,
FAM161A, FAM43A, FBXO45, FEN1, FOXC1, FOXH1, FTL, FUS, GEMIN4, GGA2, GINS2, GINS4, GMNN, GPANK1, GPAT4, GRIN3B, GRWD1, HAUS5, HAUS8, HILPDA, ICMT, IER5, IRGQ, ISG20L2, ITFG2,
JPT2, JUN, KANK2, KHSRP, KLHL23, KNOP1, KRI1, LRRC47, LRRC58, LY6G5B, LYAR, MBD4, MCM10, MCM3, MCM4, MCM5, MCM7, MESD, MIDN, MIS12, MLX, MPP2, MRGBP, MRM2, MRNIP,
MT-CO1, MT-CO3, MT-CYB, MT-ND1, MT-ND2, MTND2P28, MTRNR2L1, MTSS2, NAP1L4, NASP, NCBP3, NEFH, NETO2, NFKBIB, NPRL2, NR4A2, NSMF, NUDC, NUP62, NUP85, NUSAP1, OAS3, ORAI2, ORC6, PAQR4,
PCLAF, PEG10, PEX26, PGRMC2, PHAX, PIP4P1, PITX1, PLEKHG3, PLIN2, POLA2, POLD3, POLE3, POLR2D, PPIF, PPM1G, PPP1CC, PPP1R8, PRPF4, PRRG4, PSMC3IP, PTP4A1, RAB29, RAD1, RAD51, RAD51AP1,
RAD51D, RANBP1, REL, RFC1, RFC2, RFC3, RFLNB, RFWD3, RIPPLY3, RNF168, RNF8, RNPEPL1, RP4-583P15.15, RPA2, RPP25, RRM1, RRM2, SAFB2, SAPCD2, SAT1, SCAMP4, SERTAD1, SF3A1, SF3A3, SHCBP1,
SHOX2, SHROOM1, SKP2, SLA2, SLC16A1, SLC20A1, SLC35E3, SLC35E4, SLC41A1, SOX4, SQSTM1, SRRT, STMN1, SULT1A3, SUPT7L, SURF6, SUZ12, TAF11, TCAF1, TCF15, TCF19, TEDC1, THOP1, TIMELESS, TLE3,
TMED8, TMEM97, TOPBP1, TOR1AIP1, TRIM56, TTF1, TTLL4, TUBA1B, TUBA1C, TUBA4A, TUBB, UBE2G2, UBR7, UHMK1, UMPS, UQCC3, USP1, WDR76, XRCC2, ZBED1, ZBTB44, ZDHHC7, ZFYVE19, ZNF326, ZWINT

Down-regulated or lower (250):
PARD3, COMMD1, DSE, H3-3A, SLF1, ANO3, ST13P15, CALR, RAD50, CLDN1, CKAP5, EMC1, STAU2, SMARCC1, TUSC3, FLNB, IGF2R, RP11-334L9.1, NCAM2, YME1L1, APLP2, HSPA5, TBL1X, VCL, PPP3CA,
PARD3B, DOK6, H1-2, VIM, DSG2, ATP11B, SEL1L, ACAD11, WDR70, SH3KBP1, DDR2, AP2A2, CALU, EIF1, COL5A2, TCEA1, MSRB3, ATP6AP2, SIPA1L1, PTPRG, SCAPER, DNAJC1, ATF6, OSBPL9, SCN9A,
DHTKD1, SLC39A10, HYOU1, P3H2, ITGB5, GJA1, NIBAN1, PLTP, CCDC47, GLG1, ITGB1P1, CENPE, BBX, CDH2, DOCK1, ALCAM, SUPT3H, CFH, RDH11, IMMP2L, CUX1, CFDP1, PRR11, INPP4B, ARL4A,
PAM, GNAQ, NKX6-2, CWC27, HS2ST1, PSAP, GALNT1, SIL1, SCFD2, LRPAP1, PPP1R9A, PDIA6, DUSP6, ATP5PD, XXYLT1, TBC1D32, P4HA1, CDK19, EIF4G3, MMP10, G2E3, CAP2, MYO1B, ARB2A, DDX10,
FBXL17, DYNC1H1, KDM4B, UGGT1, CANX, DENND1A, HUWE1, MUC15, RSU1, SEZ6L2, PRCP, TMX3, GXYLT1, CD36, LPP, SIX1, MMP16, TBC1D5, ATRX, VGLL3, LRRN3, GLB1, MSI2, FBN1, MEF2C,
IGF2BP2, ATP1B1, CMSS1, RSRC1, TMEFF2, ENAH, MID1, IAH1, UTRN, ITGB1, DNASE2, TOX, ERP44, HGF, NPM1, ITPR1, MYO6, ERC1, CNNM2, CCDC91, PCDH9, FAM171B, PIGN, CUBN, CLGN,
FGF2, LARS1, P4HA2, PDIA3, SSX2IP, SLC44A1, PSD3, APP, PTPRC, MYH9, ECE1, TBC1D22A, NR2F1, ZRANB3, MAGT1, SRPK2, PDIA4, FILIP1, ATP2B1, CAMK1D, ADGRL2, LRPPRC, MAN2B2, CHID1, NRG1,
MAP1B, EYA4, OS9, GSG1, SIM1, ITGAV, TM9SF2, LAMC1, FAF1, LAMP1, LAMB1, SPOCK2, PCDH7, GMDS, RBMS3, CCDC80, MMP3, CASK, ADAMTS3, MNAT1, NUCB2, LRBA, TOP2A, SEMA3E, STK39,
PRKDC, EPRS1, HSP90B1, SLC38A2, DNAJC10, ADGRG6, CPD, NEBL, SEMA3A, RRBP1, ACSL3, CLSTN1, DYM, ANKRD11, SMARCA1, AGAP1, DHRSX, CAVIN2, MIA3, HMGA2, NDUFAF2, DYNC2H1, LMAN1, SEMA3D, ANAPC16,
QSOX1, STAG1, POSTN, MGMT, TBCD, TMEM131, EMP1, GALNT2, ITPR2, CCND2, TLN2, CRISPLD1, DTNA, SEC63, FER, PHKG1, ISL1, NBAS, NBDY, COL11A1, HLCS, MPDZ, MAN2A1, DIAPH2, RIMS2

Gene set: Understand Fda Atp7B Igrov-Cp20 GSE134029 2
Study: GSE134029
